Experiment: MYB KD A549 HUMAN GSE85187 RNASEQ DOWN
Species: Homo sapiens
Database: ChEA3 benchmark signatures
Content: genes that go down after a single transcription factor is knocked out, knocked down or overexpressed (GEO study)

Genes (408):
ACIN1, AGPAT1, AHCY, PRRC2A, SAMD4B, SLC22A5, HOOK1, MT-ATP8, EID1, HEMGN, SLC43A3, CARM1, SMARCD2, MYH9, ILF3, RAD23B, SLC7A5, CSNK2B, UBAP2L, DKC1, ACTG1, HDGF, TGFB1, DDX42, GANAB,
FURIN, PRCC, SEPTIN8, HYOU1, DDX46, NOC2L, DCAF7, PIEZO1, ZC3H18, SEPTIN9, EIF5A, HNRNPU, RHOXF2, AP3D1, PABPC1, JUP, ARHGDIA, PCBP1, SEC31A, PDE4DIP, TUBA1B, TUBA1C, RAB1B, GATAD2A, MTRNR2L12,
SNRPC, SYNCRIP, GAGE2E, ATXN2L, ACTN4, ZMYND8, BSG, POLE3, EIF4B, GSK3A, KPNB1, TOMM6, EGR1, GART, MYBBP1A, SON, NASP, CS, HCFC1, SSRP1, ANKHD1-EIF4EBP3, KXD1, HNRNPH3, HUWE1, E2F4,
HSPA1A, ARF1, CDV3, MAP4, PRMT5, MARCKSL1, NEFH, SLC1A5, EIF2AK2, SRRM1, RSL1D1, MT-CO3, NONO, MYB, TAGLN2, LASP1, TMUB1, TLE5, THRAP3, CIZ1, BAZ1B, BAG6, SRSF4, EEF2, ATF5,
UBE2V1, NUP62, DROSHA, RPL12, FAM178B, PPM1F, ATP6V1G1, CYB5R3, NUTF2, BRD7, PPIL2, SMC6, SCAF4, ALDOA, SETD1A, MAZ, CDK16, FKBP5, SRSF7, EEF1G, KMT5A, NFE2, R3HDM1, ATF6B, MBNL1,
FTL, FEN1, PPM1G, BAZ2A, SAFB, COLGALT1, SYMPK, DNAJC11, HNRNPC, PRPF40A, RPS25, USP7, EIF3I, HNRNPR, TTLL12, TCF7L1, EIF3D, CLUH, DDX21, EIF6, FTH1, KMT2D, BCOR, WNK1, LDHA,
LDB2, CDC37, YBX1, SRP72, GATA2, CNOT1, PRPF8, WBP11, MT-ND1, C1QBP, ZC3H7B, RUVBL2, TOMM5, DNAJC8, TPR, GORASP2, P4HB, CSNK2A2, HSPA9, FAM120A, GSE1, RAB7A, HSP90AB1, NCOR2, CCNK,
DAZAP2, EIF4EBP2, ST13, POLD2, HNRNPUL1, FAM117A, SSBP3, LUC7L2, ACTB, MT-ATP6, DIAPH1, SERBP1, UBQLN4, MYBL2, AATF, ARID1A, MTATP6P1, CTCFL, SGTA, HNRNPL, PPP1R15A, CALM3, GLUL, RPL36AL, SMG7,
PPRC1, HNRNPH1, CTTN, PDAP1, MTA2, TPP1, ATN1, RELA, SSB, MYC, WAC, SLC25A23, IQGAP1, XRCC6, DNMT1, LARP1, ANP32B, EIF3G, HOXB9, LMNB1, SUPT5H, MDC1, USP32, NOP14, PTBP1,
SLC4A2, DVL3, CHERP, SRRM2, MED15, SS18, NME4, SBNO1, TUBB2A, SNRNP200, ZNF609, GEMIN5, HDLBP, RNPS1, SRRT, POMZP3, ERGIC1, UBTF, APOE, UBR4, TRAF7, UBE2L3, MYADM, PRR13, ABL1,
TCERG1, ISG20L2, RABL6, AKAP1, PSIP1, DHX9, VCL, POLR2A, MAPK1IP1L, MPHOSPH10, CHD4, NUP214, MT-ND3, KCNH2, ZNF777, DAZAP1, MDN1, MT-CO2, CCT5, ANK1, G3BP2, GNB1, TP53BP2, LMNB2, ANKRD11,
SFPQ, FOXK2, SMARCC2, CHCHD3, SMC1A, ADD2, WASF2, PA2G4, ELF4, GPATCH4, PTP4A2, IGF2BP1, U2AF2, DDX23, RPL13A, NUDC, TRIM44, RCC2, HIRA, TPTEP1, MSN, PKM, CCT7, HSPA8, MRPS2,
DDX54, PFN1, RREB1, ZYX, NUCLEOLIN, PIGT, POM121C, CDK12, FADS1, IRAK1, STIP1, RBM25, PIP4K2A, SMARCC1, BLTP2, TCOF1, TMX2, NOLC1, KCNN4, MYH10, HSPG2, TRIM24, OGDH, AK2, CMIP,
RPS6, COX7A2L, SMOC2, BRD2, NFIC, SF3B4, SPEN, NPIPB5, SLC25A21, APOBEC3C, HNRNPF, NUMA1, PRRC2C, ANKRD17, ABCF1, HNRNPA2B1, PABPC4, PPP6R1, SMPD4, PYCR1, BRD4, CFL1, CRKL, RAD23A, TFRC,
CPSF7, PARP1, GAPDH, SHMT2, CALR, NKIRAS2, RACK1, PTPN1, RPS3, USP36, FBRS, ILF2, RANBP2, EIF4G1, MRPL37, PLBD2, MT-ND2, TGOLN2, NUP210, NUP98, RANBP1, UBAP2, NFE2L1, SMARCA4, ADD1,
PDIA4, LYAR, MAP4K4, NCOA6, EIF4G2, STAT5A, HNRNPAB, SUMO3, PDCD11, ACLY, PGD, PTMA, RPS11, PICALM, MDH2, TPM3, RPL11, HMGA1, DFFA, PRKCB, EWSR1, EIF3C, SF3A3, PAICS, PLK1,
SUPT6H, ITGB1, SF3A1, CSDE1, RPL27A, SF3B2, LSM12, UBP1
